# Prom1-Deficiency Hepatocyte Serum-Free Condition GSE144018 1

Organism: Mus musculus
Source: Enrichr library RNAseq Automatic GEO Signatures Mouse
Set type: genes differentially expressed between conditions of a GEO RNA-seq study

Up-regulated or higher (250):
Msrb3, Atf6, Hcn3, Maip1, Wfs1, Steap2, Nectin2, Ccdc71l, Timm50, Lilrb4b, Steap3, Chchd10, Rpl14-ps1, Pelp1, Chka, Ankrd1, Dio3, Lcp1, Il23a, Sprr1a, Abcc12, Niban1, Otc, Mmachc, Rrp1b,
Slc16a2, Bzw2, Scamp5, Fjx1, mt-Nd5, Mfsd6, Polr3a, Uchl3, Lrpap1, Clcn5, Tatdn3, mt-Nd6, Vopp1, Gtf3c3, Pcsk9, Abcg2, Cav2, Eid1, Glce, Cybb, Vil1, Khdrbs3, Tas1r3, Comtd1, Fdps,
Piezo1, Clcn6, Gmds, Peg10, Gstm5, Slc1a4, Gadd45a, Naip2, Hspa5, Mei4, Tmx2, Mrto4, Tpm3, Mthfd1l, Fkbp9, Slc9a8, Arhgap22, Gm28040, Gm13889, Tmem164, Shc4, GM20388, Actn1, Hdx, Pcsk6,
Patj, Tfcp2l1, Atrip, Rsl1d1, Acta1, Ddr1, Zfp57, Mpzl3, Tspan7, Timp1, Lilra5, Slc19a1, Gm15421, Ttc39b, Zfp991, Zfp429, Nbea, Dpy19l3, Plaur, Arsb, Rhbdd1, Ftsj3, Trim46, Galm, Afap1,
Smpdl3b, Sacs, Sybu, Tmsb4x, Zfp945, Srebf2, Tmem63a, Uck2, Bcl2a1a, Gins2, Ccdc69, Cd63, Cdcp1, Soat2, Wdr43, Frk, Cd44, Slc23a2, Fibin, Phgdh, Dctd, Armc10, Gusb, Pam, Rsl1,
Apobr, Tbpl1, Asph, Ybx3, Osmr, Flna, Rcn2, Slc2a1, Sgsm1, Hhipl1, Plaat3, Thbs1, Fam120c, Ephb4, Atrnl1, Mkrn1, Pklr, Slc4a11, Ggh, Tnc, Aldh1l2, Cnih1, Mical2, Gm4459, Gm12918,
Itpr3, Mfsd2a, Igsf9, Sgce, Gm10146, Acot6, Cyp2j6, Lhfpl2, Vim, Sel1l, Tmem97, Inmt, Slc7a5, Hbegf, Plp2, Fktn, Ppme1, Uqcc1, Gpr176, Cr1l, mt-Nd4l, Slc30a4, Nes, Phldb1, Cdk5rap1,
Aldh18a1, Prnd, Ugt1a2, Serpinb1a, Gm6863, Bri3bp, Prcp, Gpc4, Cd5l, Acsm1, Isy1, Epdr1, Il3ra, Slc4a7, Msn, Tagln, Ppp1r9a, Loxl4, Nup210, Map1b, Stard3nl, Marco, Ntn1, Ifrd2, Cyp51,
Slc7a7, Msmo1, Clcn3, Ikzf1, Il17ra, Chd3, Pck2, Abca1, Trib3, Tsc22d1, Lyz2, Lpcat4, Dbndd2, Tmem161b, Cyb5r1, Fdft1, Fzd6, Fads3, Entpd6, Pdzd8, Pdlim7, Grk3, Ppp1r15a, Adgrg1, Cachd1,
Cd48, Rabggta, Fads2, Atp13a4, Grip2, Tmem254, Psat1, Zfp493, Fads1, Tial1, Ezr, Tns3, Slc29a2, Steap1, Nop56, Il4i1, Col4a5, Gm8203, Mbtps2, Mgst3, Actc1, Asns, Adgre1, Tfpi2, Slc41a3

Down-regulated or lower (250):
Acadvl, Ace, Ackr3, Acmsd, Acnat1, Acot12, Acox2, Adcy1, Agfg2, AI661453, Aifm2, Ak4, Alas1, Aldh1l1, Aldoa, Als2, Amdhd1, Ankrd37, Arg1, Arl4d, Arl5a, Asap2, Asb13, Aspg, Atg13,
Atn1, Atosa, Atp6-ps, Atxn10, AU022252, AW011738, Baiap2, Baiap2l1, BC021767, BC048546, Bco1, Bnip3, Bnip3l, Bsdc1, Bsg, Cab39l, Cacul1, Camk2n1, Cpb2, Cblb, Cbln3, Cbr1, Ccng2, Cdc42ep4, Cdk2ap2,
Cdo1, Chaf1b, Cmpk2, Coxfa4l2, Cp, Cpeb2, Cpne9, Creb3l2, Crebrf, Cry2, Cxcl10, Cxcr4, Cyp17a1, Cyp26a1, Cyp2a12, Cyp2c70, Dcaf6, Dcaf8, Ddc, Dedd2, Depdc7, Depp1, Egln1, Egln3, Ehhadh,
Endog, Eno1, Epas1, Erdr1x, Eva1a, Fam124a, Fam13a, Fam162a, Fbxo31, Fgf11, Fkbp5, Flcn, Foxo1, Foxo3, G6pc1, Gabarapl1, Galnt2, Gapdh, Rgs16, Gldc, Glul, Glyctk, Gm14387, Gm14421, Gm14443,
Gm15725, Gm5537, Gm7694, Gml2, Gpi1, Gpr146, Gprc5b, Grhpr, Gskip, H2bc4, Hal, Hjv, Hmgcl, Hnf4a, Hsd17b14, Hsd17b4, Hsdl2, Ifit1, Ifitm2, Iigp1, Iigp1c, Il22ra1, Insig2, Ip6k2, Ipmk,
Irak3, Irgm1, Irgm2, Kat2b, Keap1, Khnyn, Klf15, Klhl24, Kyat1, Lactb2, Ldb1, Ldha, Lpin2, Lrrc14b, Lsm7, Map1lc3b, Gck, Mlycd, Mmp27, Mocos, Mov10, Mroh2a, Mt1, Mtss1, Mug2,
Mx1, Mx2, Myom1, N4bp2l1, Narf, Ndrg1, Nherf1, Nos1ap, Npy, Nr1i2, Nrg4, Oaf, Oplah, Orm1, Orm2, Pck1, Pdk1, Pdk2, Pfkfb3, Pfkl, Pfkp, Pgk1, Pgm2, Phaf1, Phf11a,
Pid1, Pin4-ps, Pkm, Plin3, Plin4, Plk3, Pnpla2, Pnrc1, Ppara, Ppfibp2, Ppl, Ppp1r3b, Prmt2ip, Prom1, Proser2, Prox1, Pxmp4, Tns1, Rab17, Rapgef2, Rapgef4, Rarb, Rasgef1b, Rbpj, Rgs2,
Rhobtb1, Rassf4, Rnf144b, Rprd1a, Rrm2, Rsad2, Saa3, Sec24d, Selenbp1, Selenbp2, Serpine1, Setdb2, Shmt2, Sik1, Slc10a2, Slc10a6, Slc16a12, Slc16a3, Slc22a7, Slc24a5, Slc25a34, Slc25a51, Slc37a4, Slc6a12, Smap2,
Sos2, St3gal1, Steap4, Sult1a1, Tmprss2, Tmsb10, Tpi1, Tsku, Ugp2, Ulk1, Uox, Vegfa, Wbp1l, Wdtc1, Wfdc21, Ypel2, Zbtb16, Zfp189, Zfp784, Zfp969, Zfp970, Zfyve1, Zfyve26, Zhx3, Zranb1

Study: GSE144018
